Organism: Homo sapiens
Source: BioGRID ORCS
Library: Focused Ras Synthetic Lethal Human CRISPR Knockout Library (CRISPRn, knockout, Cas9)
Format: Pool, negative selection
Genes scored: 18663
Analysis: Log2 Fold Change (L2FC)
Hit criterion: Score.1 (CRISPR Score (CS)) < -1.0
Study: Wang T (2017), PMID 28162770

Hits (2428):
TXNL4A, RPS27L, RPL15, RPL36, BCL2, RPL23A, PTPMT1, SF3A1, UTP20, RPL37, WDR43, TRMT112, MYC, RPS3A, RPS4X, IMP3, RPP21, RPL13, RPL32, GMPPB, RPL18, RPS19, RRM1, PRMT5, EEF2,
WDR77, RPS8, GPN2, DYNC1H1, CCT3, ATP6V1A, WASHC1, SRSF2, PCBP1, TSR2, TAFAZZIN, RUVBL1, MARS2, POLR2L, CCT2, CCT4, DNM2, PRPF38B, LIPT2, OGDH, PCNA, KPNB1, INTS6, RCC1, XPO1,
ATP6V0C, SNRPF, IARS1, QARS1, NOB1, AFG2B, DIS3, ADSS2, SF3B3, RPS15A, SMC2, RPL14, CCT5, POLR2J3, CDK6, PRPF6, RPL8, RPS16, KIF11, NELFB, RPL6, EXOSC6, TRIM28, SPI1, POLR2J,
ATP1A1, RPL30, EIF4A3, LRR1, ALG2, SNU13, SOD2, CDC16, CBFB, EIF2S1, U2AF2, RPS7, MVD, CEBPA, FARSA, GOLGA6L1, EXOSC4, RPS17, RPL27A, PNKP, CDC45, MRPL57, NDUFA2, NOP58, RPS23,
ARHGAP45, KTI12, CARNMT1, RPS13, INTS3, NCBP2, DDX49, PRIM2, HEATR1, IMPDH2, MRPL20, NARS1, RUVBL2, SNRPD3, RPL23, PCBP2, YBEY, DDOST, RPS28, NAA25, ATP5F1B, TUT1, ATP6V1B2, RPL3, PRPF19,
PPAT, EIF6, ATP2A2, PNO1, HAUS5, RPL9, ENO1, NPIPA1, NDOR1, WDR75, MRPL53, RFC3, POLR2J2, HARS1, RPL4, RPL18A, DBR1, CFAP298, RPL37A, SRSF1, PHF5A, RPS14, CDC73, WDR74, RBM39,
ATP5F1D, HEMK2, PGD, PRPF8, GINS2, PFAS, TFRC, ALDOA, HTRA2, SNRPE, RPS6, RPL10, BYSL, NOPCHAP1, TUBGCP2, SF3B5, CIAO1, TARS2, SARS1, GLRX5, RPL7A, DNAAF10, SRRT, HSPE1, POLR1G,
PPP4C, ZEB2, SF3B2, CEBPZ, FAM50A, HAPSTR1, TBCC, CIAO2B, ELL, MAU2, RRS1, EMG1, UMPS, HDAC3, CARS2, NUP133, RTEL1, H2AC18, H2AC19, SMU1, NUP160, RPS12, VCP, GFER, RABGGTA,
RPS25, RPL11, RPL5, POLR1F, MRPS25, RACK1, PPP2CA, UTP4, CTPS1, POLR1B, DAD1, NDUFA13, TOMM22, MYB, ECD, DHX33, MCL1, GAPDH, VPS25, BUD23, POLR3H, ESPL1, CENPM, ZBTB11, PSMB4,
MRPS34, KRI1, PUF60, CTU2, BUB3, PSMG3, PKM, FKBPL, MED30, USP17L21, SPOUT1, NOC4L, RRM2, MRPL17, DCAF7, TIMM10, YRDC, NPIPB5, POLE, ERCC2, RPS9, EIF3G, FIP1L1, CKAP5, MCM7,
POLE2, ABCB7, GART, RPL13A, MDM2, NCAPD2, TUBG1, HSPA9, DDX51, YARS2, DDX56, EFTUD2, LIG1, WDR3, CDC123, HSD17B10, MARS1, MED1, CDC27, GEMIN5, RFC2, HCFC1, NDUFAF3, EIF2S3, MFAP1,
MRPS18B, CNOT3, WDR4, PDCD2, RPLP0, INTS9, THOC7, PWP2, CCT6A, EXOSC1, RPS15, TUBB, LSM11, PSMA7, RPL12, H2AC14, ANKLE2, ANAPC5, PMF1, ADSL, SMG5, DNAJC9, CAPZB, TIMELESS, ABHD11,
POLR2C, CYCS, POP5, H3C15, H3C14, VARS1, AIRIM, H3C13, NUP155, RBM14-RBM4, RBM14, TSEN54, SF3A3, UBE2M, SF1, POLR1H, DDX27, MRPS26, HNRNPK, ATP6V1F, PCF11, ACO2, RPL36AL, RPSA, PSMC5,
MAK16, UTP6, EIF3D, MASTL, MEIS2, RFC5, RPS27A, NOP2, RNGTT, MDM4, VPS28, CAD, CDIPT, PET117, SDHA, ATP6AP2, DUT, PSMA6, RPS11, MRPL41, TRMT61A, MCM2, NSMCE3, SARS2, RGPD5,
RGPD6, SNRPD1, PGK1, DDX23, UTP3, PPAN, PPAN-P2RY11, ZNHIT2, PSMD3, UTP23, DCTN5, XAB2, SON, STAT5B, RPL38, ZPR1, H2AC20, RANGAP1, FDXR, WDR46, UBA1, WDR1, NDUFB11, KRR1, ADRM1,
POLA2, GRWD1, AQR, CDC5L, RPL35A, RAN, MYBBP1A, NOL9, PMVK, LRPPRC, FARSB, EEFSEC, SMC5, STK11, NKAP, RPL31, RPS18, TANGO6, CLPB, RPS29, ALYREF, MRPL33, CDC37, OIP5, TBC1D3F,
RPA1, PRMT1, NDUFAB1, DNLZ, SSU72, ARMC7, TKT, KMT2A, GTF3A, RPTOR, TERF2, EIF3CL, TRNAU1AP, PAK1IP1, DARS2, TPT1, CYC1, ILF2, CDK1, ACAD9, BCCIP, GNL3, USP5, DDX21, SEC22B,
TP53RK, EIF3C, UPF1, POLD2, CCT8, THOC3, ZNF574, MRPL23, NFS1, EP300, NDUFB10, MRPL46, MRPL9, PAFAH1B1, RPL35, ELP3, TARS1, TONSL, NOL10, SHMT2, MRPL43, ELP5, MTG1, MRPS24, FEN1,
DPH3, PMPCA, WAPL, MMS19, PSMD4, TCF3, SNRPD2, TTC27, EIF2B1, HNRNPA2B1, UHRF1, TPX2, SEC13, MPHOSPH10, DDX20, MED12, MRPL21, RPS2, MED14, MRPS11, YARS1, LIAS, CDS2, RPLP1, PRPF38A,
POLR2A, PSMD14, PRPF31, UPF2, ARL2, H2BC18, HUS1, NVL, GUK1, NOP9, SF3A2, CLP1, PSMB6, RPP40, SNAPC5, TBC1D3, GTF2H3, ILF3, NOP16, RUNX1, PHF12, RPL17, IBA57, ZNG1C, ZNG1E,
RPL26, DHODH, SRBD1, PELP1, GEMIN4, NOL6, SART1, TIMM29, NUDC, PPIL2, SNAPC4, PPCDC, COA7, TELO2, IPO13, NUP85, ASH2L, PKMYT1, NAA10, BUB1B, EARS2, ATP5F1A, H2AC13, SMARCC1, GADD45GIP1,
POLR1A, TSLIG1, LAS1L, KARS1, TFAM, CHMP6, SRSF3, RBM8A, RPL24, DLD, FBL, TIMM22, NDUFC2, MRPL28, NR2C2AP, CCNH, MCM5, USP17L19, VARS2, ERCC1, GAK, RAD9A, CTAGE8, IRF8, AHCYL1,
COPB2, MRPS16, WDR55, RBM28, USP17L12, COX15, RPP25L, NDUFC2-KCTD14, COQ4, WEE1, DHX37, PSMB7, IPO11, PWP1, RRP12, WDR18, CCT7, GTPBP6, POLR2B, RAE1, MAD2L1BP, PSMD2, COX11, OGA, EXOSC8,
HSPA5, PREB, ZFP36L2, PSMD11, NCAPH, VPS13D, PLK1, WDR5, TBC1D3C, SMARCD2, H2BC13, NDUFV1, POP7, DKC1, PSMC3, AKIRIN2, SOD1, SPC24, CDT1, MCM6, ISG20L2, GINS3, NAMPT, GTF2B, METAP1,
USP39, ATIC, MRPL4, TAF6, NHP2, RARS2, SBDS, FTO, NDUFAF8, PRPF3, SOX4, FPGS, PSMD6, CHORDC1, PPP1CB, TOP2A, PES1, PHLDB3, IWS1, SHQ1, PMPCB, RPL10A, PRIM1, RARS1, TOMM20,
LMO2, ELAC2, POLR3C, CLNS1A, UQCRC2, THOC2, DARS1, GCSH, MED11, SMC1A, RABGGTB, PRC1, SUPV3L1, NUP93, CPOX, PHB2, TRIP13, TXN2, MARCHF5, XRCC3, DHFR, SEC61A1, FARS2, SMARCB1, RIOK2,
BRF2, MAT2A, PSMB2, TBCB, LARS2, CSE1L, FXN, CIAO3, TRAPPC8, SRRM2, NUDT21, PDE12, MTG2, NIP7, PSMG2, DTL, SEPSECS, HSPA8, ELP6, RPS20, DHX38, NDUFAF7, EIF2B2, H2BC15, DHDDS,
SPAG5, MFN2, MRPS6, RIOK1, KAT8, POLR3A, PGAM1, LUC7L3, DNAJA3, CCND3, GPN3, PPP6C, EEF1A1, PRMT7, TERF1, PCYT1A, ZMAT2, EIF5B, MIPEP, UROD, KAT2A, POLR1C, KCNQ5, TEFM, IGBP1,
RBMX, CHD4, FAU, METTL1, EIF2B3, SAP18, AHCY, NCBP1, SKIC8, GNB1L, RGPD8, SF3B4, MRPS22, AK6, NDUFAF5, ORC6, PGS1, SNRPG, DDX46, GNL3L, GRB2, IRF2BP2, MCM3, MTPAP, ZNG1F,
CDAN1, TRAPPC1, POLR2G, MRPS5, TNPO1, HMGB1, TFAP4, TUBGCP5, KIN, PDGFRA, TRIR, UBA3, USP7, PPP2R1A, SUCLG1, NAT10, RFC4, LDB1, COX17, SNRNP25, LSM12, MCM4, TOPBP1, COPE, EMC7,
GPS1, GTF3C1, PBX2, SCAP, CDC20, NGDN, OSGEP, TIMM44, MEF2D, INTS5, PPA2, SP1, AARS1, CTAGE9, ACTR1A, KAT5, ROMO1, SATB2, TBC1D3G, TTI2, ELP4, ATP13A1, ABCF1, ATP5PO, HSPD1,
PPP1R35, ARID1A, KIF18B, MCAT, MRPS23, PRORP, MRPS27, ELOA3P, MED16, ZBTB35, LYL1, USP35, PIM1, PSMC2, U2AF1, CDK13, HAUS8, RBBP6, CTR9, SDHB, BUD31, PFDN2, ATXN2L, DOHH, SLC7A6OS,
HNRNPH1, MRPS30, KDM8, TRPM7, PDS5A, MRTO4, SYVN1, TEX10, PSMA3, INTS2, RBM22, VMA22, LONP1, RFK, PPP1R18, PPCS, COPZ1, DTYMK, MMS22L, RPL29, NUBPL, POLR3K, SNUPN, CSNK1A1, SMG1,
PAM16, YLPM1, NBPF10, SAMM50, LEO1, RPRD1B, QRSL1, DNAJC17, ISCA1, REXO1L1P, OXSM, YME1L1, COA5, GRPEL1, MRPL37, METTL17, POLR2D, DNAJC8, NUP43, PELO, ZFR, FANCD2, GFPT1, CPSF4, NCAPG,
URB2, MTO1, PTMA, AASDHPPT, CLTC, MYH9, DCPS, ALAD, DNMT1, LIG3, HAUS1, NMT1, RAD21, ZMAT5, CPSF1, EIF2B5, PSMD12, ATP6V0B, YJU2, CHAF1A, MRPL45, GCLC, ZNG1B, CENPW, DSCC1,
DCTN3, DDX54, CNOT1, INTS10, PAICS, SNRPA, DDB1, KIF15, DAP3, RAD51, CHD8, COQ2, EIF5, PSMA1, DHX30, EXOSC7, MED21, NAA15, CHMP2A, FDX1, PSMD13, PSTK, TEDC1, SEPHS2, SNRNP200,
TBL3, AURKA, FAAP100, PSMD1, BRMS1, GSS, ELOB, ZBTB9, H2BC3, ZNG1A, COPS3, DONSON, PIAS4, DDX1, GPX4, ACIN1, EIF3B, NOP14, TAF5, HGS, OSBP, MCMBP, RPS5, SMC3, TAF1C,
TOMM40, HAUS4, NDUFB6, POLE3, TSFM, COX6B1, GAB2, PPIA, DDX18, METTL16, PLRG1, RPIA, H2BC21, NOC2L, USO1, CENPA, TTI1, CHERP, SAP30BP, SLC35B1, NIPBL, BRIX1, INTS11, IMP4, RPN1,
TRRAP, CCDC27, ZNF622, BRD1, H4C11, H4C12, DDX39B, H2BC7, FASTKD5, SGF29, REXO2, RPS21, TCP1, PRELID1, CCNA2, DIMT1, HARS2, UFD1, CNOT2, RSL24D1, TBC1D3H, NXF1, ELOA3BP, ZNHIT6, MOCS3,
HSCB, ALDH18A1, DPY30, GARS1, POLG2, EHMT2, NDUFA6, SRP9, ALAS1, OPA1, RARA, BCS1L, TUBA1B, C1QBP, RPL34, RTCB, TRAPPC4, URB1, LSG1, PRPF39, RTF1, COX7C, MRPL16, TIMMDC1, UBR4,
CDC23, NGRN, FBXW11, RAD51D, RNF4, SACM1L, COASY, RNF113A, DDX55, EXOC3, NDUFA1, PSMG4, VMA21, RCC1L, WNK1, GOT2, ELOA3DP, MBTPS2, DHX15, CENPE, GATC, HTATSF1, MRPL52, NDUFS5, TSR1,
TFIP11, TWNK, LTO1, PABPC1, ARIH1, ATP6AP1, NDUFC1, AURKB, RNASEH2A, RNPC3, SKA3, COQ5, TSLIG3B, INTS1, POLA1, SPDYE5, PPP2R2A, ERCC4, MAD2L2, WDR12, CARS1, CWC15, EIF5AL1, NUP62, SNIP1,
FASTKD4, TMX2, NPIPB3, CHMP4B, TRIAP1, CTC1, POLR2I, DHX9, AATF, CLK3, E4F1, FANCF, LIN52, ABT1, DDI2, TIMM23, UBE2I, RPF1, SAFB, NUP88, GLE1, DDX47, CGB3, SDAD1, TBCA,
RMP64, SNRNP70, TAMM41, DDX3X, RPLP2, PPM1D, USP17L15, SRRM1, XRCC6, NDUFS2, SDHAF1, RNPS1, SNRNP27, NDC80, NMD3, PMF1-BGLAP, CFAP20, NUP98, EIF2B4, RPP30, ACTR2, PHB1, SKA1, TAF3, RRP1,
EIF1AX, FANCI, MRPS18C, DICER1, GTF2H2C_2, ANP32CP, GTF2H2C, NSMCE1, GFM1, CMTR1, HYOU1, GLRX3, KAT7, HEXIM1, MCM3AP, RPL7L1, AAMP, PUM3, ALG1, SOS1, TFPT, MICOS10, MRPL15, CITED2, IPO9,
PTPN11, 729574, CCDC61, NDUFB8, CMPK1, SYNCRIP, ISCA2, MRPL44, SART3, ICE2, RBBP8, HIRA, EIF3I, UTP14A, BRIP1, DPP9, BLTP2, ANAPC11, GTPBP4, TEN1, ZCCHC14, RBX1, UBL5, AARS2, NSF,
FBXL17, MRPL40, ZC3H4, INO80, PRR12, USP17L3, RHOA, CTDSPL2, MYT1L, NME6, IARS2, UBTF, EBNA1BP2, CDCA5, CFAP410, IKZF1, SETD1A, MRGBP, SKIC2, UBB, GINS1, PTCD3, BIRC5, KNTC1, PFDN6,
COQ6, NSL1, ALG14, CHTF8, NOP56, PPP1R10, SCAF1, PIK3C3, PSMC6, UXT, APRT, ATXN10, ARHGAP40, NOL11, SS18L2, ATP2B1, GABPB1, DCTN2, RPS10, RRN3, AFG3L2, CLSPN, GOLGA8O, DCTN1, NUDT4,
SPRTN, NDUFB7, MRPL10, DOLK, HIVEP3, CAND1, PTPN23, GOLGA8N, GTF3C3, DDX24, RCL1, UBE4B, ATP5MF, WDR36, COPA, DDTL, CUL3, KANSL3, ZNF219, NUP188, TICRR, TBC1D3B, TEDC2, TRAIP, UTP25,
MEAF6, CENATAC, CSTF1, NSMCE4A, CCDC59, MRPS35, GFI1, PGAP6, EIF2S2, KIF14, CRCP, DOT1L, LENG8, TADA2A, DPAGT1, SRF, WARS1, SRPK3, COX5A, FBRS, CHKA, EMC4, MEPCE, GINS4, MED24,
MDN1, ATP5F1C, EPRS1, MRPS14, MTHFD2, TSEN34, DDX28, RPS3, HINFP, IRF2BP1, MRPL58, PGM3, TBC1D17, RFT1, NDUFB4, PLK4, AIFM1, EMSY, SCO2, ATP5MF-PTCD1, PTCD1, SRCAP, ATRIP, NOL8, ATXN1,
MBD3L3, MTOR, RPA3, TBCD, NOTCH2NLA, TTC1, NFYA, RPP14, SLC25A32, HYPK, NRDE2, EMC3, PFDN5, FUT4, MRPL55, COPS5, LAD1, RNF20, DPF2, NUDCD3, NBPF15, NUBP1, XRCC5, DNAJC11, TOE1,
SAP130, TRMT6, NPIPA5, YY1, VPS29, DHPS, GLS, H2BC9, EIF4E2, GCN1, GSPT1, RNASEH2B, SRGAP2B, SRGAP2C, UQCRC1, H2BC4, RBM25, RHOT2, TUBB4B, OXA1L, METAP2, CIP2A, NOL12, COG3, PRCC,
METTL3, NBPF1, SCRIB, NFKBIE, COG4, MRPL39, NSUN4, SDHAF4, DOCK6, GOLGA8M, GTF3C5, MRPL34, MMGT1, TINF2, SUPT6H, FOXD4L1, GAR1, QRICH1, SNRPC, TAF1, KIF2A, CASP8AP2, TNPO3, CHCHD1, DDX41,
HAUS3, NAA35, NDUFAF6, EIF4A1, USP9X, WIPI2, COPS6, EIF4ENIF1, ITPK1, TUBB3, PITRM1, EXOSC2, MNT, TUBB8, ETF1, NDUFS3, DGCR8, DPH5, SLC25A28, CDK9, GTF3C2, HUWE1, MRPS15, SF3B1, LAMTOR2,
MDH2, MRPL3, SLC30A9, HNRNPC, NPIPB6, USP8, COG8, HNRNPDL, MBD3L4, RPUSD4, EXOC2, ATR, DCLRE1B, DR1, API5, GABPA, CPSF2, MRPS7, POC1A, IGF1R, DSN1, NLE1, DCAF1, ATP6V0D1, CSNK2B,
SLTM, WDR33, KLHL11, LILRA1, SBNO1, ZBTB7A, RINT1, MRPL50, AP2S1, EXOSC10, UQCC2, ZNHIT3, AGO2, NUBP2, SIN3A, MED20, ANKLE1, CTAGE4, PDCD11, FTSJ3, URM1, MDC1, NEDD8, NFU1, SCD,
ZC3H8, DPH1, PABPN1, RAD51C, RPL7, SMC4, TADA1, CDCA3, OGT, ACTR8, NOM1, CPEB2, H2AC15, TACC3, ISCU, COA6, DHX8, GRSF1, EMC2, CCER2, PRRC2C, PGGT1B, PQBP1, RPAP2, UTP15,
HSPA14, FBXW7, PPP4R2, SAE1, ECT2, KIF23, CSK, PTEN, TOP1, VPS45, C14orf93, TPI1, ATL2, FNTA, NCAPD3, SURF6, CENPN, RPL27, RPL17-C18orf32, PRELID3B, ATP5MGL, INTS15, MTRF1L, SNAPC3, TFB1M,
ANKRD49, GIGYF2, UBE2A, ANKS1A, F8A1, F8A2, F8A3, CCDC86, FANCM, RPL19, TMEM63B, TRIT1, UBA2, CPNE7, SSRP1, ZNF236, HMGCL, MRPL38, POP4, EIF5A, MBD2, TRA2B, VPS35, STEEP1, NUF2,
SDE2, SMARCA4, SPCS2, SNRNP35, MTF1, PIH1D1, SLC4A5, CHTF18, GEMIN2, LARP1, PANK3, TSLIG3C, ZFC3H1, GOLGA8J, MEX3C, NPIPA7, NPIPA8, ZBTB17, GTF2H4, DDT, PRPF18, FAM20A, PCID2, NBAS, PSMB3,
SNAPC1, UBE2L3, SEC16A, AP2M1, ORC3, TMED10, H2AX, ZNF592, YJU2B, ALMS1, CDCA8, CRELD1, HNRNPL, SEM1, SUGP1, RNF8, SLC20A1, AK2, PDCD7, RFXANK, RXRB, GGA3, ELP1, ISY1-RAB43, RSBN1L,
DPH2, THAP4, SDHD, CEP295, PSMD8, NAA38, COQ7, SUPT16H, MKI67, RTTN, UQCRFS1, TSEN2, NPBWR1, AUP1, RABGAP1L, ZWINT, PRKRIP1, RPE, BIRC6, SLC29A1, RPAP1, SRSF7, YEATS2, AURKAIP1, CRNKL1,
CEP131, CHGA, GIPR, H2BC26, EFR3A, MRM2, POLR2F, SETSIP, TAF15, TRAPPC5, EIF1AD, PNPT1, TEAD2, MSTO1, RBM19, POP1, MTERF4, TBL1XR1, VMA12, MECR, GOLGA8K, MRPS9, NUTF2, EIF4G2, MED17,
FANCA, LTV1, CFL1, TXNRD1, COA3, ETS2, PNISR, POLR1E, AMY1A, AMY1B, AMY1C, NPRL3, RRP9, INTS8, CPAP, LSM2, NUP58, PPIL1, LINC03124, FANCE, EIF4G1, YTHDC1, ERH, USP36, MRPL48,
NBPF12, BCL2L1, GPKOW, PDPK1, EEF1D, POLR3E, PYROXD1, H4C14, H4C15, AHCTF1, BRD9, MED15, NFYC, RBM34, CDK7, LSM4, TUBGCP6, PAGR1, GOSR2, PSMC4, ARCN1, BRPF1, XRN1, CHLSN, COPB1,
TSR3, COX5B, GFM2, POLG, C9orf78, NAA30, PPP2R3C, BRD2, COX10, H2BC10, NUCLEOLIN, CENPF, RAB26, GATB, UTP11, CLEC11A, TTF2, INCENP, FBXW5, H2AC21, SUPT5H, AGAP4, DAPK3, RPS19BP1, TTF1,
NARS2, CENPK, HEATR3, AMHR2, COX7B, THAP11, ANAPC2, ISY1, ANKRD11, CGB5, CGB8, DDX42, RAD17, TMEM165, CUL1, HAUS7, MRPL18, SPOP, ZBED2, ARPC4, EPN1, MED25, TRUB2, CFAP184, FBXO41,
FDPS, PRKAA1, SHOX2, SLC5A3, RABL2B, ATP5ME, GTF3C4, PSMA5, POGZ, TMEM258, WDR70, YEATS4, ZKSCAN1, USP48, H2BC14, ASTN1, AAAS, H2BC12, GTPBP3, STN1, PNN, CENPI, MAGOHB, KLC3, ZNF687,
DAXX, COMMD4, BANF1, HMBS, RANBP3, ACTR6, CHMP7, LIPT1, HOXC11, POLE4, POLR2E, RNASEH2C, TPM2, TRIM73, DNAAF5, MALSU1, CHAMP1, C19orf53, ERICH4, GTF2H2, TADA2B, COQ3, CUL7, HECTD1, VPS16,
UQCC3, IPO4, MRPL51, DDX10, PEX26, TSC2, VBP1, LCN10, REEP4, BTF3, ODAD1, CCDC34, DHX36, DROSHA, DYNC1I2, MTIF2, BORA, CASC3, DPH3P1, ERAL1, FBXL19, NAE1, ACTR10, CDIN1, GGT6,
MAD2L1, NAPA, NDUFAF1, CTNNBL1, NMNAT1, SCGB1C1, SEH1L, DPY19L2, H2BC6, MBD3L2, NDC1, SNRPA1, YAE1, HOXA9, MRPL13, TBCE, TSPAN10, CSTF3, GOLGA6A, RNF168, MAGOH, SLC38A7, TCEAL4, ATP1B3, H4C13,
RAI1, TOP3A, MIS18BP1, SLC16A1, TRIM52, EXTL1, GTF2F1, LILRB4, SEC63, PDCD2L, SEPHS1, SLC25A3, SYF2, ARHGEF35, NSA2, RECQL4, ZFP64, TOB2, NSRP1, MTREX, AP3D1, CHAF1B, PRKDC, SLBP, MVK,
NUS1, ZMIZ1, MED9, ANKRD17, UNC45A, UQCR10, EEF1G, PSMC1, RILPL1, WDR24, USP17L13, UBR5, RUMY4, SRGAP2D, CDK11A, RPP38, SCMH1, SOX12, STRN, ATP5PD, ZNF407, ZNF705A, SPCS3, TAF2, KDM2A,
MRPS18A, PPIE, STOML2, PSMA2, FAM163B, NDUFS1, SRP19, H2AC7, RTF2, CGB2, KRTAP4-7, SET, STRAP, SZT2, TRAPPC11, TRIM49D1, WBP11, CIT, FMNL2, KANSL2, MATK, BSG, NPM1, POTEE, TRIM74,
CDK12, FAM185A, KIAA1614, TRIM49D2, CEP192, COPS4, DNAH10, MED8, SLC25A26, ZNF335, INTS13, HNRNPU, NBPF11, OTOF, ZGLP1, ATG101, NOP10, AFG2A, SMARCA5, SPPL2B, BUB1, MRPL27, TNNT1, RSPH4A, ADAT2,
ARFRP1, MYOC, SNF8, H4C3, FH, NUP153, VHL, NDUFA11, RNF40, USE1, C9orf163, CASTOR2, NUTM2B, FNTB, SYS1, CDC42EP4, PRPF4, RSRC2, SRP14, WDR25, GOLGA6B, GMPS, RILPL2, GEMIN8, PCNT,
TIMM8A, CD300LG, GRB7, PDRG1, BRCA2, RACGAP1, USP17L2, DEPDC5, SPTSSA, XPO5, NUFIP2, OPA3, RGS11, TCIRG1, ZC3H7B, CLPTM1, HMGCR, AGAP6, MRTFA, STAT5A, CHTOP, IGHMBP2, ACTR3, COX4I1, CARMIL3,
WRAP53, ANLN, SHANK3, SCO1, SEPTIN7, LMX1B, SLC4A1, SP110, EMC1, LMOD1, MCF2L, SMARCD1, ACTG1, DMAP1, ERCC6, LSM5, VRTN, CENPV, VIRMA, RHEB, TLE2, TNNT2, GATAD1, THOC6, GTF2H1,
MED27, NONO, SPRR2D, TOMM70, ZCCHC9, HJURP, CRH, GNG5, MED10, NCOR2, POLD1, PRPS2, HDDC2, INAVA, C6orf132, MRPS2, THOC1, NOC3L, NSMCE2, PDE4DIP, PPM1G, SMAD9, WDR83, CCDC116, ZBTB47,
SUPT4H1, SYMPK, H2BC5, ADD1, DNAJB1, SMNDC1, SPTLC1, NAA50, PHF23, ARHGEF15, NUP205, PPP1R15A, NCOR1, TARDBP, GEN1, GPI, OXCT2, PPIAL4D, SPRR2A, SERPINA5, DDIT3, ATP6V1D, JPH1, ATP2C1, CHEK1,
METTL14, PRAMEF5, SEBOX, COG1, EIF3A, HSF1, RBBP4, RMND1, SP8, GDF1, H2BC11, PSMD7, SLC31A1, PIAS1, POTEA, RNASEK, TRIP12, UROS, BAZ2A, SPRR2B, TTYH1, BRD10, MLXIP, NELFA, NUP214,
CTDSP1, FAM32A, FAM86B2, NBPF14, PTCHD4, RTN4IP1, TUBB2A, ZNF316, CCDC137, SFPQ, PHACTR3, RABL2A, RBM17, SENP6, ERCC3, MRPS21, TUBD1, DDX19A, SPDYE2, SPDYE2B, C11orf68, EIF3E, EPB41L3, MRPL19, ARID4A,
RRP15, STMN1, CEP135, PFN1, GOLGA8R, FCGBP, NUFIP1, RAVER1, ALS2CL, DDX52, TUFM, VEZT, WIPF1, CLASP2, COL17A1, PSMB1, TGFBRAP1, NDUFB3, NEFM, USP10, MCOLN1, SEMA4C, CBX1, PARG, ATXN2,
CLASP1, EXOSC3, MAPRE1, PRP4K, RMI1, FOXRED1, ORC4, TPR, TRIM35, TRMT10C, EIF1, NUP107, PABPC1L2A, PABPC1L2B, RBBP5, ECPAS, EXOC6B, ERICH6B, FCGR1BP, TRNT1, SSBP4, TUBB4A, MRPL22, POLD3, RBM4,
SCAF8, SPDL1, PISD, ZCCHC3, MTHFD1, MYH4, TUBE1, STARD7, CEP43, ZNF148, ASB6, CACTIN, TADA3, THOC5, ZBTB7B, SELENOV, EGR2, DCTN6, MYBL2, NDUFV2, GID4, LRRC56, PPWD1, CLUH, CLPX,
PTPN2, H3-3A, RFC1, TXNDC11, ACTL6A, CNOT11, RILP, BCAS2, RUMY2, GET4, POLM, U2SURP, FBXW9, FANCL, NXPH4, RNF187, VPS18, INO80E, SPDYE6, AKAP17A, EML2, NEK1, YIPF2, MRPL24, SPAG7,
MRPL12, MX1, UBE2E1, TAF7, ANAPC10, UBAC2, CCDC12, KIF18A, PMM2, BBLN, CRLS1, CUX2, GNA11, MBD3L5, PAPOLA, BTAF1, DYNC1LI1, POLRMT, PPP1R37, ZNF580, EIF3H, NOP53, RAB43, SLC1A5, VPS52,
TXN, ZC3H3, EP400, MIS18A, C21orf140, DNAJC16, TENT4B, NPLOC4, UQCRHL, CDRT15P3, WDR89, ZNF492, TGFBR2, KDM4A, MUC6, GET1, ATP5PB, UBE2T, RAD1, ASPHD1, RUNX3, PKD2, PRUNE1, TP53TG3, TP53TG3B,
TP53TG3C, FNBP4, GSE1, GZF1, LSM14A, RIF1, MAP3K7, MRPL14, MBTPS1, RERE, SARNP, RPF2, FLYWCH1, FKBP8, SEL1L, DDX6, EFL1, PARS2, SNW1, COL11A2, DCAF15, NPIPA3, SNAPC2, UVSSA, ABLIM1,
NDUFA9, STX18, STXBP3, C8orf33, CCNF, WBP4, EVC2, NPIPB9, AHNAK2, KNL1, MTRNR2L8, UBE2K, RBFA, LIN9, SLC25A51, CLIC3, DYNLRB1, MRPL35, ZNF486, CPSF3, LRRC73, TERT, BPI, CD8A, DPH6,
GTF2F2, RNF103-CHMP3, CEP250, CHGB, RPAIN, SEMA6C, H2AB2, H2AB3, SPATA31A7, WDR44, CCNI, EBI3, TRMT5, GOLGA6L6, PPP1CA, THG1L, EPAS1, KRTAP5-3, NLRP2, RSBN1, TLE6, TMEM44, KIAA0319, SMG7, ENY2,
HOXD9, KIF3C, SMS, SPDEF, DDRGK1, NDUFB2, ZBTB1, ERCC6L, WNK4, ABCF2, CTDNEP1, FOXD4L3, ICE1, MED23, NEDD1, UPK3B, CTCF, RNF214, TP53TG3D, DDX59, RBM26, TNFRSF4, ARGLU1, CCNK, PRPF40B,
ZBTB12, GBF1, NCAPG2, NPRL2, UQCRH, CIB2, CNPY2, HMGB3, MUL1, GPSM3, PRAMEF6, SUB1, PPIAL4A, PPIAL4C, CHCHD2, DYNLL1, PLEKHG2, SECISBP2, GNL2, HMGN1, CEP55, COX20, CIAO2A, PPFIA4, RCSD1,
SERBP1, ZZZ3, FRG1, SLC6A9, EDC4, CTAGE15, HNRNPM, TMED2, RASGRP2, UNC119B, POLR2H, MEF2B, BORCS8-MEF2B, MNAT1, GFUS, VPS72, WDR26, CLASRP, COX18, EFCC1, TMEM259, KRT2, KPNA7, LSM7, NYNRIN,
SMN1, SMN2, WARS2, CREB3L4, FAM157A, ZNF385C, BOP1, HPN, NAF1, RALGDS, XRCC1, CEP97, NACA, KAT6B, CELF1, HMGCS1, IVL, STK35, UNC5CL, SDHAF2, TMED9, TMEM191B, ZNF22, MED19, RAB5C,
RBM18, SLIRP, LSM3, NAA20, PLA2G4E, UBXN1, USP14, GPHRB, ABCA3, EXOSC5, MYH7B, PHF20, PUS1, ZNF830, CDK5RAP2, DAZAP1, AGPAT2, ESS2, LTB, SHOC2, BRD4, HDGFL2, SNRPB2, SPRR2E, KDM1A,
NPM3, RPL39L, SLC19A1

Screen: Cell-essential genes in EoL-1
The Wang et al., 2017 library contains the Wang et al., 2015 library + a sub-library targeting 497 additional protein-coding genes
Cells: EoL-1 (Eosinophilic Leukemia Cell Line)
Setup: Timecourse, 14 Doublings
Phenotype: cell proliferation
